Docetaxel_SW 900
Homo sapiens, Harmonizome dataset Tahoe Therapeutics Tahoe 100M Perturbation Atlas

Docetaxel perturbation in SW 900 cell line (Tahoe Therapeutics)

Set type: drug perturbation
Association: gene-drug perturbation associations by differential expression of gene following drug perturbation
Measurement: gene expression by RNA-seq

Increased expression (100):
RACK1 INTS6 NDRG1 HSP90AA1 EXT1 HNRNPA2B1 FLNA B2M HNRNPH1 VCL HIVEP2 ENO1 ZSWIM6 KCNMA1 FAT1 TUBB4B CRIM1 TPT1 TPM3 RPS12 RPL9 ACTG1 GPATCH2L PITPNC1 ENO2
PABPC1 LRRC23 HSP90AB1 CENPF EEF2 RPL37 CTBP2 SMAD3 ABL2 GBE1 NPAS2 CALM1 RPL37A NALF1 RUNX1 LTBP1 CDH11 HSPA8 TUFT1 IFI6 TOP1 SPTBN1 PDLIM5 NPTN MT2A
WNK1 SP100 RCOR1 NR3C1 RPL11 CCDC138 DDX5 LMO7 FTL CALM2 EIF1 STC2 TBC1D8 SHB PPP1R15A DOCK1 GALNT2 GPC6 SKP1 ATF6 PCBP3 VIM RPLP0 EPAS1 ATP1B3
RPL31 FLNB HNRNPC TUBA1C ERC1 RAB10 DSCAM JARID2 AEBP2 DNAJC5 MCL1 EIF2AK2 NFAT5 BRD2 APLP2 MYO1E CPEB4 TUBB BNIP3L PHC2 TIPARP RPS2 CSNK1A1 HERC4 RPL23

Decreased expression (100):
PTGS2, NRG1, NAMPT, GAPDH, FN1, CXCL8, CYP1B1, HSP90B1, HSPA5, HIF1A, ITGA1, P4HA1, TMEM156, SYT1, TMEM165, CANX, NRP1, S100A6, PTMA, RBPJ, FNDC3B, TMSB4X, GPCPD1, AOPEP, OSMR,
FNBP1, RAI14, KLHL5, DNAH5, P4HB, H1-0, EPS8, SCD, RICTOR, ZNF292, MAP3K5, PTBP3, CDC27, ZMYND8, TTC28, SMOX, ACBD3, AKAP12, NPEPPS, IFI27, HMGA2, CARD16, PSMD14, IRAK3, IER3,
TXNIP, MAP3K2, CNOT2, SOX4, PTPN12, YWHAZ, EFNA5, ITGA2, PPP1CB, AHR, RNF24, MRPS6, SINHCAF, MAP1B, YME1L1, RUNX2, SEC23A, TFG, ANKRD28, ARHGAP35, LY6E, ETV1, SETD5, RNF145, PDIA3,
KMT2C, NEK7, SOS1, RASSF8, TM9SF3, BHLHE40, IL6, RAB1A, B4GALT5, PPP2R2A, KMT2E, RAP1B, FAM13A, RTN4, GLIS3, CTNND1, MAML2, ERO1A, UBE2K, S100A9, DENND4C, PGK1, CTNNB1, RANBP17, UGCG
